CPC020 MCF7 24H-mebendazole-10.0
Homo sapiens, Enrichr library LINCS L1000 Chem Pert

Set type: genes differentially expressed after treatment with a drug or compound
Resource: https://clue.io/

Up-regulated or higher (59):
AAK1, ABCF2, ACAA2, ACSBG1, ADAM17, ANKRA2, AP1M2, ARF3, ATRAID, BAHCC1, BAZ2A, BCKDHB, BCLAF1, BHLHE40, BLCAP, BMP10, C1orf35, CACNA2D2, CCND2, CDC42, CDK17, COL4A1, COPZ1, CPSF7, CREBL2,
CYP3A43, DKFZP434A062, FAM149B1, FAM234B, FGFR3, GMPPA, GPR153, H2BC8, HAB1, HTR5A, KAZN, KLHL21, LAMP5, LINC00574, LMO4, NALF1, NR3C1, NRP2, NRXN2, OGFOD1, OR2W1, OTOF, PLGRKT, PRPF18, RPN1,
SH3BP5, SPDL1, UBOX5, UBQLN2, ZNF443, ZNF783, ZNHIT2, ZSCAN12, ZYX

Down-regulated or lower (79):
TOPBP1, PGGHG, ZNF132, CCDC15, CNOT4, CKB, CDK4, MYDGF, ZNF451, ADCY1, CUL5, DUSP3, TPD52L2, DYNC1LI2, CES3, AGK, DEFB1, BCL6, ALDOC, FOLH1, CDKN1A, NALF2, CLEC5A, LARP1, ACTB,
TNIP1, PMS2P1, CALM1, DRD1, CALY, DHX9, APOOL, CALML3, KIF14, MNAT1, MYL9, SIRAL2, MTCL1, ABCD1, KAT6A, ACTN2, CACNB3, CALCRL, LSR, LBR, ATP2A3, ATXN7L1, TM4SF1, TBP, CSGALNACT2,
CHEK2, TM9SF3, LRRC41, DNAJA2, ATP8B4, CDK16, WIPF2, ATP6V0E1, AFF1, BABAM2, CLDN11, PIP4K2B, CHRNA5, ALDH3B1, ING1, COL4A6, COA1, ACTL7A, CRISP3, ARHGAP35, H4C4, CD7, ARL1, LAGE3, FMO2,
BBLN, FZD7, CASKIN2, AMD1
